Silenced gene: RAD23B
Species: Homo sapiens
Database: CM4AI KOLF21J CRISPRi Gene Perturbation Atlas, Harmonizome

Up-regulated genes (210):
ACMSD, ACP2, ADAM18, ADGB, ADGRG1, AFG3L2, AKR1B10, APOB, AQP8, ARSF, ASAH2, ATP2B4, BHLHA9, BSX, BTBD19, C10orf90, C16orf78, C22orf42, C8orf48, CA14, CABCOCO1, CACNG1, CAGE1, CANT1, CBLIF,
CCDC66, CCNA1, CCR4, CD80, CDC26, CER1, CES4A, CFAP47, CIMAP2, CLDN14, CLEC19A, CLEC4D, CLEC6A, CLIP4, COL6A1, COL6A5, COMMD6, CRYBA1, CRYGA, CTAG2, CYP3A4, DAND5, DAZAP1, DDI1, DHX36,
DIS3, DNASE1L2, DNASE2B, DRD2, DTHD1, E2F2, EEA1, EFNA1, EMP1, ENPP2, EPHA5, EPPIN, EPPK1, ERVV-2, EVPLL, EXOC1L, FAM217B, FCN1, FGF17, FNDC7, FOXD1, FOXG1, GAD2, GC, GHRH,
GJA9, GJC2, GLRA3, GNG13, GNLY, GPATCH2L, GPNMB, GPR150, GRIA2, GTF2A1L, HERC3, HERC4, HGD, HRG, HRH4, HSPB2, HTRA4, IGF1R, IL19, IMPG2, INSL6, IRF9, ITGB7, ITIH6, JRK,
KCNA5, KCNK3, KCNN4, KCNV1, KDR, KLHL33, KLHL36, KLK3, KLRK1, KRT86, LCN10, LDHAL6A, LGALS2, LRRC32, MAP2K3, MAP3K7CL, MEIS1, MMP1, MOV10L1, MT1A, MT3, MUSTN1, MYOT, NMUR2, NOX1,
NPIPA2, NTN3, NWD1, OAZ3, OR3A3, OR51M1, OR5B3, OXTR, PCDHB6, PDE4C, PDIA6, PDILT, PGR, PHC2, PLAAT2, PLIN4, PLXNC1, PNMA5, PNMA6F, POTEJ, PPP1R14C, PPP1R3A, PRKCG, PRR35, PRRT4,
PSD2, PSMA8, PTCRA, PTGER4, R3HDML, RCAN1, RTN4RL1, RWDD2B, RWDD4, S100A3, SEPTIN4, SGMS2, SLC23A1, SLC35G5, SLC9A3, SLFN12L, SMIM23, SMIM35, SOST, SPDYE9, SPI1, SPIDR, STRIT1, SUPT20HL2, SYCP2,
SYF2, SYNE3, TAF9B, TAFA3, TAPBP, TAS2R19, TBC1D21, TBK1, TBX22, TDRD9, TEAD2, TGM1, TGM4, THAP4, TIMD4, TMEM61, TNFRSF6B, TNFSF15, TNNI3, TRIM7, TRPV5, TSPAN19, TUBB1, TXNDC16, UBC,
UBE2U, UCP1, UNC13C, UPK3A, VEGFC, XCL1, XKR3, ZC3H4, ZNF419, ZSWIM1
